# GSE89018_1_v_2_cry2_mouse

Organism: Mus musculus (genes given as human orthologs)
Source: Harmonizome dataset RummaGEO Gene Perturbation Signatures
Set type: gene perturbation
Association: gene-gene perturbation associations by differential expression of genes across RNA-seq samples from NCBI GEO
Measurement: gene expression by RNA-seq

r143 wildtype mouse embryonic fibroblast hours dexamethasone 20 vs r143 cry2 knockout mouse embryonic fibroblast hours dexamethasone (RummaGEO, )

Increased expression (812):
IKZF2, ITGB3, GMPS, GRB10, LRP8, ESPL1, KRT19, GNG10, SMPD4, RYR3, CHST2, SEC16B, DIP2B, DOK7, APOBEC3H, FDFT1, LARP4, PDE5A, WDR17, SLC38A4, ALMS1, PTCHD4, ACP6, KNTC1, EGFR,
KIF15, SUB1, IDH2, TBC1D9, HNRNPA2B1, SCRIB, ZC3H7B, LSP1, SCAF11, DOK5, NCAPD3, BLMH, BMP4, NCALD, SORCS2, CMKLR2, MRPS6, TOP2A, RPA1, SRSF7, MCM2, STMN1, PDZD4, DUSP14, FOXM1,
CFTR, SHROOM2, DCHS1, MCPH1, ARAP2, LAMA3, HASPIN, HELLS, PFKM, TPRG1, H3C1, KCTD12, TUBB4B, PKHD1, ELOVL6, SRSF1, BIRC5, TMEM98, WNT16, PRMT1, NOG, ARHGAP18, ZNF706, CACNA1H, SCARA3,
COBL, POU6F1, DROSHA, MIEF1, RFC3, CCNB2, POM121C, CCT6A, CRACDL, COL4A3, TMEM151B, CKS2, MME, UHRF1, BLM, SCUBE3, STC2, CNTROB, LIG1, TMEM132A, TSPAN18, EPB41, KAZN, RASAL2, WSCD1,
HMGN2, CLCN5, CAD, KNL1, NTN3, RICTOR, ILF3, CAMK4, BZW2, RAD21, LBR, CRMP1, CKB, ADSL, NUP107, CMIP, URB2, AGRN, NKAIN2, E2F7, SPDL1, MAMLD1, PFAS, SORT1, KCNK10,
MPG, BORA, DIAPH3, BAIAP2L1, SINHCAF, MSANTD2, WNK4, EYA4, DHX9, TPX2, RAD51AP1, AIF1L, XKR5, TNIK, DAPK1, HMGB3, DRAM1, PDLIM3, LMTK3, TENM3, CENPE, SIRAL2, NUDCD2, PSCA, ARID1A,
DDX47, BUB1B, PTPRE, KNSTRN, BARD1, PIMREG, CDS1, TTC6, SLC20A2, TNFAIP3, RAD51, SMTN, ATM, BST1, RIMS1, PDE10A, MCM3, FBL, FAM3C, ITGA6, CUL7, GTF2IRD1, ST6GAL1, RPA2, SEPTIN6,
RAD54B, ZBED3, MEAK7, FOXJ1, LMOD3, PPP1R9A, TEAD2, RRP1B, AMOT, ANTXR1, GYPC, PRICKLE1, PID1, NRGN, IMPA2, SHCBP1, COTL1, TTC39C, CDKN1B, POP1, PCSK9, STARD4, SRSF10, GRHL3, ANKS1B,
MORC2, MYBL1, TUBB, GPR39, NFKB1, TSC22D1, USP54, PHLDB1, MARCKSL1, DTYMK, DCAF13, IQGAP3, IL17RC, RGS17, XRN2, LRRC17, CDK4, CCNE2, CAMK2A, SDC1, RRM2, COL7A1, DNAI3, CENPU, SOX6,
PTBP2, PLK4, NT5DC2, MEX3B, SMARCA5, NETO2, TMEM267, GSTCD, GINS1, AGGF1, HAT1, JPT2, CYBRD1, ZIC1, DLX1, SIRPA, BRD1, PAXBP1, PIK3R3, ST6GALNAC2, GLI3, RAE1, POLQ, SERPINE2, TMEM44,
CENPF, AFF2, DDX39A, PDPN, ZDHHC18, RASSF2, FANCI, SKA1, MSH6, LRRC40, PAG1, MFAP2, NIPAL4, PITX2, HJURP, MKI67, UBTF, ARNT2, NONO, MATCAP1, AK2, SNRNP40, KLHL23, SLC6A17, PUS7L,
CNTLN, FLRT3, KIF18B, SLC22A23, TIAM1, PLK1, SLC23A2, PRR5, TMEM132E, EYA1, THSD4, CENPH, SYT11, CASP3, RIMS2, LYSMD2, VRK1, TINF2, STIL, TACC3, KIAA1671, CX3CL1, RFWD3, POLA1, KIF23,
ATAD5, HIVEP3, ACTG2, SRSF2, NOP56, FLT1, ATAD2, IGFBP2, TNFRSF10B, CDCA3, NASP, PDGFD, GOLM2, TBX2, CENPA, GEMIN5, SSBP3, H3C13, MIS18BP1, VSIG2, LIPG, IGFBP4, ZNF367, DCLK3, UBE2C,
GJB2, EZR, HPF1, ZNF22, CDCA8, MELK, CLSPN, MEIS2, ADH7, RANGAP1, HNRNPA1, ADAMTS7, ADGRG1, LMNB1, TNMD, LAD1, TTC3, LIMD2, ARHGAP29, TK1, RNF43, CXADR, STOML2, CTHRC1, RANBP1,
OGN, COL4A6, H2AX, CENPI, IRS1, PHF5A, SLC43A3, ZCCHC18, TUBA1B, INTS7, HMMR, RCC1, FUBP1, PTPRS, NUP85, PITPNM3, TPM1, H1-4, B3GNT5, NDC1, SNX5, ST8SIA2, SYNE2, MYBL2, SELENOH,
CALHM5, AHCY, SLC7A11, MAP3K9, ADAMTS4, RBM38, G3BP1, TYMS, DSN1, CEMIP, PASK, EFNA5, DOCK11, DLC1, MYBBP1A, CACNA1C, TIGIT, ZWILCH, MYEF2, KIAA1549, SATB1, HMGN1, U2AF1, KDM2B, U2AF2,
KIAA1217, RPS6KA1, SHANK3, CACNA1G, ALYREF, TMEM201, MAD2L1, CAND2, ARHGEF16, H1-5, SUZ12, TACSTD2, DYNC1I1, UBASH3B, DDX11, CCT5, DGLUCY, C5orf22, POLD1, KHDRBS1, LSM2, SQLE, ZIC2, SYNE3, KIF2C,
ABCA9, CIT, CPSF6, JAK3, PIK3C2B, SF1, PROSER1, PHYHIP, TMOD2, ZFHX2, CDCA5, CENPM, SOBP, TUBA1A, EFTUD2, LRP2, NFIB, MMS22L, PMS1, KARS1, CD80, BDH1, RRN3, MYO18B, MEGF6,
LMO1, CHAF1B, MCM4, ROBO1, GAS2L3, NUP153, ENC1, RTEL1, JOSD1, CHEK1, CTPS1, SET, FAM171A2, CTNNAL1, LHFPL2, SLC12A7, TOPBP1, PCNA, HNRNPF, CDC20, RFC5, REEP1, PCLAF, LIMCH1, FNDC1,
PTGIS, NDC80, SPATS2, EML4, SH3BP5, CSNK1E, POPDC1, EWSR1, USP10, MBOAT2, ZNF496, ADGRA2, GMNN, PDLIM4, SARDH, TTYH3, SHROOM4, NKX6-1, RAD18, NUP155, DDI1, FNDC4, ENY2, TET1, SSRP1,
BCL2L12, EFCAB3, ILF2, PIDD1, THOC3, NCAPH2, GJA1, SYT8, FANCD2, MAP3K20, MDC1, SNRPD1, ZNF618, PKP2, MEOX1, TP53I11, NLRC3, MEX3A, ZDHHC15, RNF130, CCNE1, SAP130, CCNB1, CKS1B, CDCA4,
NMRAL1, DHCR7, SH3BGR, FAM107B, EVC, PBK, PSRC1, PTPRZ1, SEMA3E, GPR153, TONSL, MSMO1, ELFN1, SNRPA1, ITPA, FADS2, NCAPG2, PTPRD, BUB1, PMF1, NREP, CRABP2, WDR90, MCM5, TRA2B,
PREPL, SMC2, DEK, PRKCI, RETREG1, AURKB, RBM10, POPDC3, EPB41L4A, FGF18, VANGL2, ACACA, ROR2, RAD54L, MEST, DDX39B, PCYT1B, FBLN1, SRSF3, TGIF2, CCND2, VCAN, OPN4, ORC6, WSCD2,
CKAP2L, DPYSL4, GPER1, RIPK4, PARP1, DTX4, EZH2, DNMT1, CMTM7, ACTL6A, BRCA2, PAX8, SREBF2, TMPO, TWSG1, BUB3, ARMC10, GBX2, JAG1, MYOCD, CDK1, CYLD, PDS5B, RIF1, HSPA2,
HUNK, HNRNPAB, CTNND2, KLF5, BCL9, SUPT16H, NUSAP1, FSD1, RASSF5, NSD2, DKK3, CARD10, SLTM, RFC4, DNER, LPAR2, SUV39H1, CLMN, CRYZ, SOX11, TICRR, FADS1, HHIP, FZD6, STMN2,
DOCK7, PLEKHH2, CSTF2, NOTCH1, SKP2, NCAPD2, FUS, SMARCD1, SLC12A2, PKMYT1, SMIM3, NPNT, POLD2, CDK5RAP2, CHLSN, USP1, SLC39A10, ARHGAP28, EPHB2, TCOF1, HS6ST1, RASL12, DCK, ELP3, FKBP4,
AK5, SMARCC1, NEK2, FGFR1, PERP, SRSF4, CPN1, RPS7, H2AC19, OBSL1, SPNS2, MYCN, DNAJC9, HAUS6, PAQR9, SH3BGRL2, PTPN13, RPS6KA5, ZIC5, MCM6, NSG1, GTSE1, ABCB10, DUSP9, ZDHHC20,
CIP2A, RBP1, FHOD3, KIF4A, P2RX7, ANLN, C6orf132, RACGAP1, RALGPS1, PSIP1, NCAPH, CMKLR1, MCM10, OSBPL3, CLSTN1, MALRD1, GPC3, PPHLN1, FAM185A, BRIP1, EIF4A3, LYAR, BICC1, CSRNP2, PARN,
SYT1, SLC43A1, HEG1, VIT, FOXA1, ARSI, LRCH2, RCAN2, ARID2, METTL9, RNF157, CDC25A, SHMT1, SPAG5, TFRC, ADGRL1, ZNF704, PRC1, SLCO4A1, CHTF18, NELL2, DMRTA2, CKAP2, MPP2, H2AC20,
MOB3B, SORD, TUBA1C, FOXC2, FBN2, GPRASP3, H2AZ1, MYO18A, FST, C2CD3, SLC39A8, TAF1D, PRIM1, HSPB2, UMPS, U2SURP, SLC11A2, ADAMTS9, RGMA, CEP128, SUSD1, ADAMTS5, AHR, GRK3, PCP4L1,
PLPBP, FASN, KIF20A, CELSR2, GEMIN8, MTHFD1, PBDC1, CNKSR3, ARLN, MCM7, PRPF31, SMCHD1, PLAT, COL6A1, ZNF703, TADA2A, MPPED2, DDX52, TRIM28, RCL1, AFF3, HNRNPUL1, PALD1, TRPS1, GINS2,
ANKH, KDM1A, DHFR, TIMELESS, CASP7, POLE, LDHB, ORC1, ZBTB7C, MTBP, SUCLG2, AURKA, PTMA, BCL3, EFNB2, CEP192, CCNA2, TRIP13, HIRIP3, SLC16A7, CDH3, ANO6, RFX7, SPC25, NOL6,
ACKR3, PRKD3, KIF11, H1-1, LGALS9, IFRD2, CDH16, GLIS3, CDH17, HSPA1A, CPSF1, DTL

Decreased expression (1062):
ABCA5, ABHD16A, ABHD17A, ACADM, ACADSB, ACBD5, ACOX1, ACTA1, ADAMTS10, ADAMTS12, ADAMTS2, ADAMTSL4, ADCY1, ADCY2, ADCY4, ADCY5, ADGRE5, ADIPOR1, ADM2, ADRA1D, ADSS1, AEBP1, AFAP1, AGPAT3, AK1,
AKT2, AKT3, ALCAM, ALDH1L2, ALDH6A1, ALDOA, ALKBH5, ALS2CL, ANAPC16, ANG, ANGPT4, ANKRD27, ANXA11, ANXA4, ANXA5, AOC3, AOX1, AP3D1, AP3S1, APBB1IP, APBB2, APOB, AQP1, ARFGEF1, ARFGEF2,
ARFIP1, ARHGAP10, ARHGAP23, ARHGEF17, ARHGEF25, ARHGEF37, ARHGEF7, ARID3A, ARL5A, ARL6IP5, ARL8A, ARPC2, ASAH1, ASCC3, ASPN, ATF5, ATF6, ATG12, ATG9A, ATL1, ATOSB, ATP10A, ATP13A3, ATP2A3, ATP6V0B,
ATP6V1G1, ATP8B2, ATP9B, ATRN, AVPR1A, AXL, B3GALNT1, B4GALT1, BAIAP2, BAZ2A, BCAM, BCL2L2, BECN1, BGN, BICD2, BID, BLCAP, BLTP3B, BMP1, BMP8A, BMP8B, BMPER, BRD2, BROX, BSDC1,
BSG, BTBD10, BTG1, C18orf32, C1orf54, C1QTNF5, C1QTNF7, C5orf15, CAB39, CABIN1, CACNA2D1, CACNG7, CACUL1, CADM4, CALCRL, CALHM2, CALM1, CALM3, CALR, CALU, CAMK1, CAMKK1, CAP1, CAPNS1, CARD19,
CASQ2, CBLB, CCDC6, CCDC80, CCDC88C, CCN4, CCN5, CCPG1, CD109, CD151, CD164, CD248, CD63, CD9, CDC50A, CDK14, CDKL2, CDKN1C, CDKN2B, CDO1, CDS2, CEBPG, CEMIP2, CEP295NL, CERS2,
CFAP157, CFH, CFLAR, CGREF1, CHM, CHMP2A, CHMP3, CHMP4C, CHPF2, CIB1, CLEC14A, CLIC4, CLTB, CNIH1, CNN2, CNPPD1, CNRIP1, CNST, COBLL1, COL10A1, COL12A1, COL14A1, COL1A1, COL1A2, COL3A1,
COL4A1, COL4A2, COL5A1, COL5A2, COL6A3, COMMD7, COPZ2, CORO6, COXFA4L2, CPEB1, CPEB2, CPEB4, CPT1A, CRABP1, CREB3L1, CREB3L2, CREBL2, CREBRF, CREG1, CRIM1, CRIP1, CRIP2, CRISPLD1, CRK, CRYBG3,
CSF1, CSPG4, CSRP2, CTDSP2, CTH, CTSH, CTSL, CTXND1, CUEDC1, CYB5D1, CYB5R1, CYB5R3, CYP20A1, CYSTM1, DACT3, DAD1, DAG1, DAP, DCAF12, DCAF6, DCTN2, DCUN1D3, DDIT3, DDR2, DECR2,
DEGS1, DEPTOR, DES, DESI2, DIAPH2, DLG5, DMPK, DMXL2, DNAAF9, DNAJA4, DNAJB12, DNAJB14, DNAJB2, DNAJC10, DNAJC14, DNAJC3, DOCK6, DOCK9, DOK1, DOP1B, DPEP1, DPP7, DPYSL3, DSE, DSEL,
DSTYK, DUSP11, DUSP4, DVL1, DYNC1LI1, DYNC1LI2, DYNLL2, DYNLT3, EBF1, EBF4, ECE1, ECM1, EDEM3, EEF2K, EFEMP1, EFNA3, EFNB1, EHD3, EID1, EIF1AX, EIF3J, EMC7, EML1, EML3, EMP1,
EMP2, EN1, ENDOD1, ENG, ENO3, ENPP5, ENTPD5, ENTREP3, EPB41L2, EPB41L3, EPHA3, EPHB3, EPHX1, EPS8, EPS8L2, ERLN, ERN1, ERO1A, ESD, ESRP2, ESYT1, ESYT2, EVA1B, EXTL3, F11R,
FABP4, FADS3, FAM114A1, FAM117B, FAM171B, FAM20B, FAM219A, FAM32A, FAM3A, FAM8A1, FAS, FBLN2, FBLN5, FBN1, FBXL20, FGF14, FGF2, FHIP1A, FHL5, FIBIN, FKBP14, FKBP9, FLCN, FLII, FLOT1,
FMO3, FMOD, FN1, FNDC3B, FOXF1, FOXL1, FOXO3, FOXS1, FPGT, FRK, FRS2, FSTL3, FTH1, FTL, FUCA2, FYN, GAB2, GABARAPL1, GALK2, GALNT1, GALNT2, GALNT3, GARRE1, GAS2L1, GATA2,
GATA3, GBA1, GDI1, GDPD5, GHITM, GINM1, GIPC2, GJA3, GMFB, GNAQ, GNG2, GNG8, GNPDA1, GNS, GOLIM4, GPNMB, GPR107, GPR176, GPRIN3, GPX3, GREM2, GRIN2D, GSTO1, GUCY1A2, GULP1,
HDX, HEBP1, HECW1, HERPUD2, HES6, HHIPL1, HID1, HIP1, HIPK1, HIPK3, HIVEP1, HK1, HM13, HOXA6, HOXA7, HOXB9, HOXC13, HOXC4, HOXC5, HOXC6, HOXC8, HOXC9, HOXD8, HR, HSD17B11,
HSP90B1, HSPA12A, HSPB7, HSPB8, IARS2, ICA1L, IDS, IER3IP1, IFI27L2, IFNGR2, IGF2R, IGFBP6, IGFBP7, IGIP, IKBIP, IKBKG, IL17RA, IL2RG, IL36R, IMPACT, INAFM2, INPP5A, INSIG2, IPO13, IQGAP1,
IQSEC1, IRAK2, IRX2, ISCA1, ISCU, ISLR, ISLR2, ITGA1, ITGA11, ITGA7, ITGA8, ITGA9, ITGAV, ITGB1BP1, ITGBL1, ITM2B, ITM2C, ITPRID2, ITPRIP, ITPRIPL2, IVD, JADE1, JAK1, JAM2, JCAD,
JDP2, JMJD7, KALRN, KANK2, KANK4, KCNA5, KCNAB1, KCNF1, KCNJ15, KIAA0319L, KIF13B, KIF1A, KIF1C, KIF21B, KIF3B, KIF5B, KIF5C, KIFBP, KLC2, KLF15, KLHL24, KLHL28, KLHL30, KLHL33, KLHL7,
KRT7, LAMC1, LAMP1, LAMP2, LAYN, LDAF1, LGALS3, LGALS3BP, LGALS8, LGALSL, LGR4, LIMS2, LINGO1, LIX1, LMBRD1, LNPEP, LOX, LOXL1, LOXL3, LOXL4, LPAR1, LRIG1, LRIG3, LRP1, LRP10,
LRRC27, LRRC4C, LRRC58, LRRC75A, LRSAM1, LTBP1, LTBP3, LTO1, LUZP1, LVRN, LXN, LYST, LZTS2, MAN2A1, MAN2B2, MAOB, MAP1LC3B, MAP3K5, MAP3K6, MAP4K5, MAP6, MAP7D2, MAPK13, MAPKAPK3, MAPRE3,
MARCHF8, MARK1, MARK4, MARVELD1, MASP1, MATCAP2, MBNL1, MBNL2, MBOAT4, MCAM, MCFD2, MCUB, MDFIC, MEA1, MECOM, MED13L, MEF2A, MEF2D, MEGF10, MERTK, MFAP3L, MFAP5, MGST3, MIA3, MICU1,
MICU2, MIMS2, MINDY3, MLPH, MMP14, MMP17, MMP23B, MN1, MOB2, MOB4, MOGAT2, MON2, MPP1, MPP7, MRGPRF, MROH1, MSI2, MSRB3, MTF1, MTFR1L, MTMR3, MTMR6, MUSTN1, MVP, MXD4,
MXRA7, MXRA8, MYL6, MYL9, MYLK, MYO1C, MYO1D, MYO1E, MYOM1, MYORG, NAP1L2, NAXD, NBEAL1, NBL1, NCOA4, NDFIP1, NDFIP2, NDN, NDRG4, NECAP2, NECTIN3, NEDD9, NEK6, NEK7, NEK9,
NEO1, NFATC1, NFATC4, NFE2L1, NFE2L2, NGF, NHLRC1, NHLRC3, NHS, NIBAN1, NIBAN2, NID1, NID2, NKIRAS2, NKX3-2, NNMT, NOTCH3, NOTCH4, NOX4, NPAS1, NPC2, NR2F2, NRAS, NRBF2, NRIP3,
NRN1, NRP1, NUAK1, NUCB2, NUPR1, NUS1, NUTF2, NXPH4, NYAP1, OAF, OAZ2, ODR4, OLFML2B, ORAI2, ORMDL3, OS9, OSBPL8, OSMR, OSTF1, P2RX1, P2RY2, P2RY6, P3H3, P4HA1, P4HA2,
P4HA3, PACS2, PACSIN3, PAK1, PAPPA, PAPSS2, PARP3, PAX1, PBX1, PCDH1, PCDH11X, PCGF5, PCOLCE, PDE2A, PDE3A, PDGFA, PDGFRA, PDGFRB, PDK4, PDLIM1, PDLIM2, PDRG1, PEA15, PEAR1, PEDS1,
PELI2, PFKL, PFKP, PHF8, PHLDB2, PHLDB3, PI15, PI4K2B, PIK3C2A, PIK3R1, PINK1, PIP4P1, PIP5K1C, PITPNA, PITPNM2, PJA2, PKD1, PKIA, PKM, PLA2G15, PLA2R1, PLAC9, PLBD2, PLCD1, PLCL1,
PLCXD2, PLD3, PLEKHB2, PLEKHG1, PLIN4, PLOD1, PLOD2, PLOD3, PLXNA4, PMP22, PODNL1, POFUT2, PON3, POR, POSTN, PPARG, PPM1E, PPME1, PPP1CB, PPP1R14A, PPP1R3A, PPP1R3E, PPP3R1, PRDX5, PRELID1,
PRELP, PREX2, PRKAB2, PRKACB, PRKAR1B, PRMT2, PRR5L, PRRG2, PRRX1, PRSS23, PRUNE2, PSAP, PSMB5, PTGFRN, PTH1R, PTN, PTPRB, PTPRN, PTRH1, PTTG1IP, QSOX1, RAB18, RAB1A, RAB1B, RAB22A,
RAB27B, RAB2B, RAB31, RAB3GAP1, RAB3IP, RAB43, RAB5B, RAB7A, RABAC1, RABGAP1L, RALB, RAMP1, RAP1B, RARA, RARRES1, RASA4, RASGRP1, RASSF3, RASSF8, RB1CC1, RBFOX1, RBMS3, RBPMS2, RELT, RENBP,
REPIN1, RET, RFLNB, RFTN1, RFTN2, RGCC, RGMB, RGS5, RHBDD1, RHBDF1, RHEB, RHOA, RHOBTB1, RHOJ, RIC8A, RILPL1, RING1, RIPK1, RIPK3, RNASE4, RNF11, RNF128, RNF13, RNF150, RNF41,
RO60, ROCK2, ROR1, RPP21, RPS27A, RRAS, RSPO3, RTL3, RTN4, RUFY2, RUNX3, RUSC1, RXFP3, RXRA, RXYLT1, S100A4, SACM1L, SAMD4A, SAMD8, SAR1A, SARAF, SARS1, SASH1, SCAMP1, SCARB2,
SCPEP1, SCRN1, SDC3, SDF4, SEC22B, SECISBP2L, SELENOM, SELP, SEMA3F, SEPTIN8, SEPTIN9, SERINC1, SERINC2, SERINC3, SERPINF1, SERPING1, SERPINH1, SERTAD3, SETD3, SGCD, SGPL1, SGPP1, SH3GLB1, SHC1, SHC2,
SHISA5, SHMT2, SIL1, SIRT2, SLC12A4, SLC16A3, SLC17A9, SLC18A1, SLC1A4, SLC26A1, SLC2A10, SLC2A13, SLC30A1, SLC30A7, SLC35A2, SLC35F5, SLC38A10, SLC38A12, SLC38A9, SLC39A14, SLC39A3, SLC41A2, SLC45A3, SLC48A1, SLC6A6,
SLC6A8, SLC6A9, SLC7A3, SLC9A6, SLCO3A1, SLITRK5, SLX9, SMARCD3, SMIM13, SMIM14, SMOC1, SMOC2, SMPDL3A, SNAI1, SNAP23, SNED1, SNRK, SNRPN, SNTA1, SNX18, SNX24, SNX9, SOCS5, SOD3, SOST,
SOX5, SPARC, SPART, SPATA1, SPCS1, SPHK2, SPINT2, SPRING1, SPTBN1, SQSTM1, SRR, SSH3, ST3GAL5, STAT6, STEAP2, STIM1, STING1, STK11, STK25, STK40, STOML1, STX2, STX7, STXBP1, STYX,
STYXL2, SULF1, SUMF1, SUSD2, SUSD5, SUSD6, SVIL, SYNC, SYNPO, SYNPO2, SYTL5, TAOK3, TBC1D20, TBC1D23, TBC1D8B, TBCEL, TBX1, TBX20, TCEAL9, TCF7L2, TCP11L1, TCP11L2, TCTA, TDRD7, TESK2,
TEX2, TGFB2, TGM2, THBS1, THBS2, THRA, THY1, TIMM17A, TIMP2, TJP2, TLE5, TLN2, TM4SF1, TMBIM1, TMCC2, TMCC3, TMEM119, TMEM127, TMEM151A, TMEM167B, TMEM168, TMEM170B, TMEM181, TMEM252, TMEM254,
TMEM259, TMEM33, TMEM37, TMEM38B, TMEM45A, TMEM87B, TMEM88, TMIE, TMTC1, TNFRSF1B, TNIP1, TNNI3K, TNS1, TNS2, TOM1L2, TOR1AIP2, TOR3A, TPGS1, TPM2, TPM4, TPRG1L, TRAF3IP2, TRAFD1, TRAK2, TRIB3,
TRIM16, TRIP4, TRIQK, TRNP1, TRPV2, TSC22D3, TSC22D4, TSPAN17, TSPAN2, TSPAN31, TSPYL1, TTC12, TTC39B, TTLL7, TUBB2A, TWIST2, TXNDC16, TXNIP, UBE2F, UBE2G2, UBE2Q1, UBE2W, UBXN4, UCHL1, UCKL1,
UHMK1, ULBP1, VAPB, VCAM1, VEZF1, VLDLR, VPS26A, VPS53, VTI1B, VWA8, WASHC4, WBP2, WDFY2, WDR1, WLS, WWP1, WWP2, XK, XPOT, YIPF3, YPEL3, YPEL5, ZBTB16, ZBTB38, ZBTB4,
ZBTB47, ZBTB7A, ZBTB7B, ZC2HC1A, ZDHHC2, ZEB2, ZFAND3, ZFYVE27, ZHX3, ZNF182, ZNF521, ZNRF2

Study: GSE89018
Link: https://rummageo.com/term-search?q=GSE89018
